Gene list: Bisoprolol (hemifumarate)_H4
Species: Homo sapiens
Database: Harmonizome dataset Tahoe Therapeutics Tahoe 100M Perturbation Atlas
Description: Bisoprolol (hemifumarate) perturbation in H4 cell line (Tahoe Therapeutics)
Set type: drug perturbation
Association: gene-drug perturbation associations by differential expression of gene following drug perturbation
Measurement: gene expression by RNA-seq

Increased expression (100):
GAPDH COL6A3 MT2A MT1X ASPH AHNAK EXT1 RPLP2 OSMR STC1 ZBTB20 TNNC1 TGFBI ITGA2 RPS24 LOC112694756 CALN1 RPS23 TPT1 HSPA8 FLNA WWTR1 AGAP1 LOX ACTN1
AKAP12 NFE2L1 RPL32 MICAL2 RPL38 MACF1 MBD5 NFE2L2 DOCK5 ENO1 TPTE CALM1 RPS13 FBXL17 BPTF RRBP1 SEPTIN10 ACTN4 SPRED2 EMP1 MCTP2 SDC4 RPL7A ITGB3BP IMMP2L
LMNA PMM2 SEPTIN9 ITGA3 TM4SF1 PTPRM PPFIBP1 ARPC2 HDLBP ERC1 CANX SMYD3 DYNC2I1 TXNIP SMAD3 CFAP96 GANAB UMAD1 TMEM263 P4HA2 VGF FAM20C ARCN1 NAV2 RPL35A
DGKD RPL28 NPC1 DUSP6 RUNX1 MGAT5 SEC16A PDIA4 LPCAT1 PJA2 TNRC18 PRRC2B RPS11 CCND2 FLNB RPS29 PDXK ZKSCAN1 ATXN1 ARF1 MAST4 XRCC6 GOLGA3 NSRP1 PHLDB2

Decreased expression (100):
- IGFBP3 (insulin like growth factor binding protein 3)
- TMSB10 (thymosin beta 10)
- HILPDA (hypoxia inducible lipid droplet associated)
- CXCL8 (C-X-C motif chemokine ligand 8)
- FAM13A (family with sequence similarity 13 member A)
- NDRG1 (N-myc downstream regulated 1)
- HSP90B1 (heat shock protein 90 beta family member 1)
- CADM1 (cell adhesion molecule 1)
- FTL (ferritin light chain)
- TRA2A (transformer 2 alpha homolog)
- GARS1 (glycyl-tRNA synthetase 1)
- P4HB (prolyl 4-hydroxylase subunit beta)
- ERO1A (endoplasmic reticulum oxidoreductase 1 alpha)
- B2M (beta-2-microglobulin)
- PABPC1 (poly(A) binding protein cytoplasmic 1)
- RBPJ (recombination signal binding protein for immunoglobulin kappa J region)
- ADM (adrenomedullin)
- P4HA1 (prolyl 4-hydroxylase subunit alpha 1)
- RAB7A (RAB7A, member RAS oncogene family)
- KMT2E (lysine methyltransferase 2E (inactive))
- GFPT1 (glutamine--fructose-6-phosphate transaminase 1)
- SMC4 (structural maintenance of chromosomes 4)
- PDIA3 (protein disulfide isomerase family A member 3)
- SPAG9 (sperm associated antigen 9)
- DDIT4 (DNA damage inducible transcript 4)
- UBA6 (ubiquitin like modifier activating enzyme 6)
- GNAS (GNAS complex locus)
- SETD5 (SET domain containing 5)
- KCNMA1 (potassium calcium-activated channel subfamily M alpha 1)
- USP3 (ubiquitin specific peptidase 3)
- HSPA9 (heat shock protein family A (Hsp70) member 9)
- PTMA (prothymosin alpha)
- RPL37A (ribosomal protein L37a)
- PCBP2 (poly(rC) binding protein 2)
- LUC7L3 (LUC7 like 3 pre-mRNA splicing factor)
- RTN4 (reticulon 4)
- GLS2 (glutaminase 2)
- HELZ (helicase with zinc finger)
- IGFBP5 (insulin like growth factor binding protein 5)
- RNF145 (ring finger protein 145)
- HSP90AB1 (heat shock protein 90 alpha family class B member 1)
- TOP2A (DNA topoisomerase II alpha)
- POTEF (POTE ankyrin domain family member F)
- RLF (RLF zinc finger)
- NOP58 (NOP58 ribonucleoprotein)
- ANLN (anillin, actin binding protein)
- PSMD14 (proteasome 26S subunit, non-ATPase 14)
- VEGFA (vascular endothelial growth factor A)
- SLC2A1 (solute carrier family 2 member 1)
- FNDC3B (fibronectin type III domain containing 3B)
- LCORL (ligand dependent nuclear receptor corepressor like)
- DEPP1 (DEPP autophagy regulator 1)
- MATR3 (matrin 3)
- YBX1 (Y-box binding protein 1)
- RPS8 (ribosomal protein S8)
- JMJD1C (jumonji domain containing 1C)
- PHLDA1 (pleckstrin homology like domain family A member 1)
- TPI1 (triosephosphate isomerase 1)
- SET (SET nuclear proto-oncogene)
- RBM39 (RNA binding motif protein 39)
- FOSL1 (FOS like 1, AP-1 transcription factor subunit)
- MXI1 (MAX interactor 1, dimerization protein)
- MARCHF7 (membrane associated ring-CH-type finger 7)
- SEPTIN7 (septin 7)
- MDM2 (MDM2 proto-oncogene)
- CCNL1 (cyclin L1)
- NUP58 (nucleoporin 58)
- ANXA5 (annexin A5)
- ENO2 (enolase 2)
- ZNF395 (zinc finger protein 395)
- HMGA1 (high mobility group AT-hook 1)
- RAB6A (RAB6A, member RAS oncogene family)
- COLEC11 (collectin subfamily member 11)
- SPARC (secreted protein acidic and cysteine rich)
- BBX (BBX high mobility group box domain containing)
- MAP1B (microtubule associated protein 1B)
- HNRNPA1 (heterogeneous nuclear ribonucleoprotein A1)
- PDIA6 (protein disulfide isomerase family A member 6)
- TSC22D2 (TSC22 domain family member 2)
- NUCKS1 (nuclear casein kinase and cyclin dependent kinase substrate 1)
- HSPD1 (heat shock protein family D (Hsp60) member 1)
- RELCH (RAB11 binding and LisH domain, coiled-coil and HEAT repeat containing)
- GDF15 (growth differentiation factor 15)
- PIK3C2A (phosphatidylinositol-4-phosphate 3-kinase catalytic subunit type 2 alpha)
- COPA (coat protein complex I subunit alpha)
- TPM3 (tropomyosin 3)
- SRP54 (signal recognition particle 54)
- KTN1 (kinectin 1)
- CENPF (centromere protein F)
- ZCCHC7 (zinc finger CCHC-type containing 7)
- SLC2A3 (solute carrier family 2 member 3)
- CNOT2 (CCR4-NOT transcription complex subunit 2)
- FHIP1A (FHF complex subunit HOOK interacting protein 1A)
- TIMP3 (TIMP metallopeptidase inhibitor 3)
- PHC3 (polyhomeotic homolog 3)
- LRRFIP1 (LRR binding FLII interacting protein 1)
- CHD1 (chromodomain helicase DNA binding protein 1)
- AFF4 (ALF transcription elongation factor 4)
- ESYT2 (extended synaptotagmin 2)
- ADAM9 (ADAM metallopeptidase domain 9)
